Organism: Homo sapiens
Source: Enrichr library LINCS L1000 Chem Pert
Set type: genes differentially expressed after treatment with a drug or compound
Resource: https://clue.io/

Up-regulated or higher (48):
- EEA1 (early endosome antigen 1)
- DMAC2 (distal membrane arm assembly component 2)
- UTP14A (UTP14A small subunit processome component)
- VAPB (VAMP associated protein B and C)
- AKAP8L (A-kinase anchoring protein 8 like)
- NOP14-AS1 (NOP14 antisense RNA 1)
- CDC40 (cell division cycle 40)
- DPM2 (dolichyl-phosphate mannosyltransferase subunit 2, regulatory)
- CA4 (carbonic anhydrase 4)
- NOX4 (NADPH oxidase 4)
- DERA (deoxyribose-phosphate aldolase)
- VWA7 (von Willebrand factor A domain containing 7)
- SLC5A6 (solute carrier family 5 member 6)
- HTR5A (5-hydroxytryptamine receptor 5A)
- P4HA2 (prolyl 4-hydroxylase subunit alpha 2)
- CDKN1A (cyclin dependent kinase inhibitor 1A)
- RAB3GAP2 (RAB3 GTPase activating non-catalytic protein subunit 2)
- CAPG (capping actin protein, gelsolin like)
- SLC14A2 (solute carrier family 14 member 2)
- COL18A1 (collagen type XVIII alpha 1 chain)
- CYP51A1 (cytochrome P450 family 51 subfamily A member 1)
- CCT6A (chaperonin containing TCP1 subunit 6A)
- ENDOU (endonuclease, poly(U) specific)
- CCND2 (cyclin D2)
- BBS4 (Bardet-Biedl syndrome 4)
- CLDN15 (claudin 15)
- EPOR (erythropoietin receptor)
- OXSR1 (oxidative stress responsive kinase 1)
- ODR4 (odr-4 GPCR localization factor homolog)
- PTMA (prothymosin alpha)
- C2CD2L (C2CD2 like)
- GTF2E2 (general transcription factor IIE subunit 2)
- HDAC6 (histone deacetylase 6)
- TAF1D (TATA-box binding protein associated factor, RNA polymerase I subunit D)
- APBA1 (amyloid beta precursor protein binding family A member 1)
- GNAT1 (G protein subunit alpha transducin 1)
- SMC1A (structural maintenance of chromosomes 1A)
- FZD1 (frizzled class receptor 1)
- CYP2C9 (cytochrome P450 family 2 subfamily C member 9)
- LAP3 (leucine aminopeptidase 3)
- CD40 (CD40 molecule)
- CEP72 (centrosomal protein 72)
- ASMTL (acetylserotonin O-methyltransferase like)
- ARIH1 (ariadne RBR E3 ubiquitin protein ligase 1)
- BMP10 (bone morphogenetic protein 10)
- ANXA2P2 (annexin A2 pseudogene 2)
- BNIP3 (BCL2 interacting protein 3)
- C1orf35 (chromosome 1 open reading frame 35)

Down-regulated or lower (59):
APEH, GPAA1, FOXI1, OR10J1, ALDOA, DNAJC4, ASS1, RPN1, RNH1, TOP2A, FEV, CNDP2, BCAT2, CTSE, AK2, AIF1, TMEM267, BCKDK, HNRNPH2, MYL9, ICAM3, CD163, CETP, CCL19, CRYZ,
CLN5, ENC1, FGA, BMAL1, GNPDA1, GGA1, BHLHE40, DYRK1B, NUP62, CFAP68, B3GALT1, BEX4, KAT8, FCER1G, AP2S1, MISP, BBIP1, TACC2, AMIGO2, HROB, STXBP1, EHD2, BCL10, GATA3, CUL9,
GART, CACYBP, DHRS2, PSMD10, CCL18, ELAVL2, ARL4A, ATP6V1D, ARIH2

Set: CPC008 HEPG2 6H-ncgc00165208-01-10.0
